Organism: Homo sapiens
Source: Enrichr library RNAseq Automatic GEO Signatures Human
Set type: genes differentially expressed between conditions of a GEO RNA-seq study

Up-regulated or higher (250):
CPA4, DACT1, C3AR1, CD163L1, CLU, PSG4, H2BC4, CH17-472G23.4, ESM1, FAM229A, TNFRSF9, IGFBP5, DUSP6, CLCA2, CYLD, TTLL3, PBXIP1, EBI3, CD82, ADHFE1, TXNIP, UNC80, OPN3, ISCU, XG,
MTND2P28, PGPEP1, TCP11L2, CLIP3, ADM, CHMP1B, ITFG1, INPP5D, RP11-288H12.3, OGT, HERPUD1, RP11-309L24.4, CHD2, PROS1, MAP1LC3B, ERN1, SPP1, SLAMF7, MT-ND4, HMOX1, DHRS2, CEMIP, BMP2, SERPINE2, MTRNR2L11,
TMEM198B, SESN2, F11R, TRIM22, C3, LRRN1, RIGI, ARMCX3, FBXO32, IFITM10, SUSD6, DNAH10OS, IER3, ANKRD30BL, FLG, CPEB2, ATF3, H2BC12L, BTG1, RND3, YJEFN3, ABHD4, CTSO, ACTBL2, SLC16A4,
CXCL8, TFPI2, DRAXIN, MYH16, TNFRSF10D, ABCC2, DRAM1, H3C6, QPRT, RP11-33O4.2, IL1A, ABCA8, DPP4, ABCA1, LIPG, ANKRA2, IL1B, MAGED2, SCG2, CXCL2, CADM1, H4C14, C1S, H2AC6, MTRNR2L4,
NR4A2, COL11A2, EPAS1, CASK, FAS, PIK3R3, HRK, LPXN, ITGA2, IL6, CCNG1, H2BC21, HHAT, SELPLG, PIK3IP1, PTX3, LAMA4, H4C8, BHLHE40, MTRNR2L12, REEP2, MTRNR2L1, NDRG1, MDM2, TSPYL2,
YPEL5, PCDHGC5, YPEL2, MTRNR2L10, TNFRSF10B, CST1, CDKN1A, TNFRSF11B, SAT1, FER1L4, SLC17A5, EDA2R, DNAH10, NBDY, LRATD2, SQSTM1, RTL5, COQ10B, WIPI1, MT-ND6, BHLHE41, IFIT2, COL1A1, SERPINB2, RP11-903H12.5,
SATB1, GADD45A, ATOSA, NFKBIZ, CCND2, ZMAT3, CD46, SLC7A8, CST2, MAF, CDKN2B, RIT1, PSAP, FAP, ASAH1, GLRX, ANGPTL4, H2BC12, CLDN15, TNFAIP3, HBP1, PPP1R3C, CA11, CMBL, TP53INP1,
EPHA4, MT-ND2, MTRNR2L8, SOD2, HSPB8, FOXO4, ANK1, ST3GAL5, CLDN1, BTBD19, LACC1, MAP1A, KLHL24, GOLGA8B, VEGFA, RIOK3, CFLAR, RP11-644F5.10, MACIR, MXI1, SEC31B, ACER2, EGR1, ARRDC4, CSF2,
MT-ND1, TNFSF18, CLSTN2, MRNIP, CTSK, GABARAPL1, PNRC1, INKA2, TP53INP2, NATD1, GREB1, PLCG2, ITM2B, CCL2, PTGES, MTRNR2L6, CALCOCO1, DDIT3, TPP1, MT-CYB, SERINC1, PMAIP1, CYFIP2, SGIP1, CCDC40,
SESN1, REC8, GPNMB, PLA2G4C, STAT2, BTG2, GRIN2C, TRIM16L, COL16A1, TMEM59, TGFA, SULF2, FAXDC2, SVEP1, FILIP1L, MAMDC2, BIRC3, DTNA, KDELR3, TOB1, CFH, IFI6, LEPR, GDF15, CCNL2

Down-regulated or lower (250):
AC254944.1, ACTL6A, ADD2, ALYREF, APOBEC3B, ASF1B, ASNS, AURKA, AURKB, AXL, BATF3, BEND3, BIRC5, C1QTNF2, C21orf58, CBX2, CCNA2, CCNB1, CCNB2, CCNF, CDC20, CDC25A, CDC25B, CDC45, CDC6,
CDCA3, CDCA5, CDCA7, CDCA7L, CDCA8, CDKN2C, CDKN3, CENPH, CENPM, CENPN, CENPO, CENPS-CORT, CHAF1A, CHAF1B, CIT, CKS1B, CKS2, CLDN11, CLN6, CNOT9, COQ2, CTPS1, DBF4B, DCLRE1B, DCTPP1,
DDX11, DNAJC9, DNMT1, DOP1B, DPF1, DSCC1, DTYMK, DUT, E2F1, E2F2, EME1, EMP2, ESPL1, EXO1, EXOSC3, FANCA, FANCC, FANCD2, FANCE, FANCG, FEN1, FIRRM, FOXM1, FOXRED2, GINS2,
GINS4, GLI2, GTSE1, H1-10, H2AX, H2AZ1, H2AZ2, HADH, HASPIN, HAUS5, HAUS8, HIP1, HIRIP3, HJURP, HMX2, HNRNPAB, HNRNPD, HNRNPF, HNRNPH3, HROB, HTR1B, ICMT, ID3, IGFLR1, IMPA2,
INCENP, INTS7, IPO9, IQGAP3, JRK, KIF18B, KIF20A, KIF22, KIF24, KIF2C, KIFC1, KNSTRN, KPNA2, LIG1, LMNB1, LMNB2, LRR1, LRRC45, MCIDAS, MCM2, MCM3, MCM4, MCM5, MCM6, MCM7,
MCMBP, MELK, MEX3B, MLH1, MRTO4, MTHFD1, MXD3, MYB, MYBL2, MYO19, NCAPD2, NCAPD3, NCAPG2, NCAPH, NCAPH2, NEIL3, NEK2, NEURL1B, NID1, NMU, NR2C2AP, NRGN, NRM, NSD2, NUDT1,
NUP62, NUP85, NXPH2, OAS3, OIP5, ORC1, ORC6, PAGR1, PAQR4, PASK, PFAS, PHF19, PIMREG, PKMYT1, PKN3, PLK1, PLPP3, PLXNA4, POC1A, POLA2, POLE, PRC1, PRIM1, PSAT1, PSRC1,
PTBP1, PXMP2, RACGAP1, RAD51, RAD51D, RAD54L, RBM14, RCC1, RFC2, RFC3, RFC4, RFLNB, RFWD3, RMI2, RNASEH2A, RP11-22B23.1, RP11-424C20.2, RPA1, RRM2, SACK1D, SAPCD2, SEPHS1, SFXN2, SHCBP1, SIMC1,
SLC25A19, SLC37A4, SLC43A3, SLC7A1, SMAD6, SMS, SPAG5, SPC24, SRSF1, SRSF2, SRSF7, SSRP1, SUV39H1, TACC3, TCF19, TEDC1, TFAP4, TFDP1, TICRR, TIMELESS, TK1, TMEM109, TMEM200B, TNFRSF11A, TOE1,
TONSL, TOR3A, TP73, TRAF2, TRERF1, TRIP13, TROAP, TUBA5P, TUBGCP3, TWIST2, TYMS, TYRO3, UBE2C, UBE2S, UBE2T, UHRF1, UNG, WDR4, WDR62, WDR76, XRCC3, YWHAH, ZBED3, ZNF367, ZWINT

Gene list: Aneuploidy-Induced Stresses Limit Autophagic GSE60570 2
Study: GSE60570
